Organism: Homo sapiens
Source: Harmonizome dataset NIBR DRUG-seq U2OS MoA Box Gene Expression Profiles
Set type: drug perturbation
Association: gene-drug perturbation associations by differential expression of gene following drug perturbation
Measurement: gene expression by RNA-seq

Increased expression (14):
FKBP1A RRP9 UBE2C MYL6 C19orf33 TIMM8B HAL ROMO1 RNASEH2C THOC6 MFGE8 LSM7 CDC20 CLCNKA

Decreased expression (15):
- IMMT (inner membrane mitochondrial protein)
- SLC25A3 (solute carrier family 25 member 3)
- GPBP1 (GC-rich promoter binding protein 1)
- AGO3 (argonaute RISC catalytic component 3)
- GMPR2 (guanosine monophosphate reductase 2)
- NDN (necdin, MAGE family member)
- RPL10A (ribosomal protein L10a)
- VMA22 (vacuolar ATPase assembly factor VMA22)
- ELP2 (elongator acetyltransferase complex subunit 2)
- RPS4X (ribosomal protein S4 X-linked)
- VPS18 (VPS18 core subunit of CORVET and HOPS complexes)
- RAB14 (RAB14, member RAS oncogene family)
- GLYAT (glycine-N-acyltransferase)
- JRK (Jrk helix-turn-helix protein)
- COX7A2 (cytochrome c oxidase subunit 7A2)

Set: BB-69-YQ35_1uM
Dose=1uM, (3-Morpholin-4-yl-1-oxa-2-aza-3-azoniacyclopenta-2,4-dien-5-yl)azanide, Nitric Oxide Donors targeting GUCY1A2, GUCY1A1, GUCY1B1 (Novartis, 65388)
Link: https://pubchem.ncbi.nlm.nih.gov/compound/65388
